Silenced gene: AEN
Species: Homo sapiens
Database: CM4AI KOLF21J CRISPRi Gene Perturbation Atlas, Harmonizome

Up-regulated genes (230):
ACAA2, ACKR1, ACY3, ADH1A, ADRB1, AGBL4, AKAP14, AKAP3, AKR7A3, AMER3, AOAH, APOH, APOL5, ARHGDIG, ART1, ATAT1, ATP5MGL, AZGP1, B4GALT6, BCO1, BGN, BMP3, C19orf85, C1orf116, C22orf31,
C3AR1, C6, CA7, CADM1, CALM2, CCNA1, CD22, CDC16, CDC20B, CFH, CHMP6, CHRNB3, CHRND, CHST5, CLEC12A, CLNK, CNP, COL20A1, COL4A3, COL7A1, COLEC11, COMMD3, COMP, COPZ2, CPB1,
CRACDL, CTAGE4, CTRB1, CYP3A4, DAPL1, DCTPP1, DDC, DHH, DLL4, DNAJC12, DNMT3L, ELF1, EMCN, ENTHD1, EPCIP, EPHB3, EPPK1, F2RL2, FADS6, FAM237B, FCER1G, FEZF2, FGF18, FOXD1, FPR1,
FUS, GABRA1, GALNT9, GAMT, GDF7, GLYATL1B, GNB2, GOLGA6L2, GPR21, GPRC6A, GSTT2B, GUCY1A1, GYS2, GZMM, H1-8, H2BW2, HAMP, HCST, HINT1, HOXA2, HSPA1L, HTR6, IFT52, IL12RB1, IL5RA,
ISL1, JPH2, KCNC2, KCNG2, KDR, KLHDC8A, KLHL34, KRT17, KRT86, KRTCAP2, LIPH, LMOD2, LRRC3C, MAPK11, MCIDAS, MEP1A, METTL21A, MIS12, MR1, MUC16, MYADML2, MYCT1, MYH13, MYH7, MYO1A,
NDRG1, NEUROD1, NKX3-1, NMRK1, NPIPB8, NSG2, OLFM4, OR14A2, OR1F1, OR51A7, OR51B5, OR9H1, P2RY4, PARP15, PCDHA4, PCDHAC2, PCNT, PDE7B, PEAK3, PFN3, PGC, PIK3C3, PMIS2, PPP1R2, PRB4,
PRDM1, PROP1, PRR23A, PRR29, PRSS36, PRSS54, PTGS2, PTP4A1, RASD1, RASGRF2, RBBP8NL, REELD1, RHEX, RNF151, RSPH4A, RSPO3, S1PR3, SAMD9, SATB1, SCN7A, SDC1, SDCBP, SERPINB7, SF3A1, SFTA2,
SLC17A3, SLC30A2, SLC36A2, SLC38A3, SLC4A9, SLC66A1, SLC6A1, SLITRK1, SLX1A, SLX1B, SMCO1, SMPD1, SMPDL3A, SNX13, SNX6, SNX8, SOWAHB, SPATA22, SPATA31C1, SPEGNB, SPINK4, SPMAP1, SRFBP1, SSBP2, SUSD2,
TBX22, TCIRG1, TEKTL1, TG, TGM1, THBD, THRB, THSD1, THYN1, TLX2, TMC3, TMEM176B, TMEM182, TMEM212, TMEM45B, TMEM52B, TMEM86A, TMPRSS13, TRIM7, TSPAN16, TSSK6, TTI2, UBASH3B, WDFY4, ZBTB39,
ZNF214, ZNF705B, ZNF844, ZNG1E, ZSCAN26
